# SB290157

Organism: Homo sapiens
Source: Harmonizome dataset DeepCoverMOA Drug Mechanisms of Action
Set type: drug perturbation
Association: gene-small molecule associations by differential expression of gene following small molecule perturbation
Measurement: protein expression by mass spectrometry

High expression (99):
SBSN, FGG, CEP112, DES, DOCK11, VIM, ITGB2, LRP1, SPATA20, PIP, FRMPD1, SMIM19, DPY30, GON7, PHF1, PCLO, PDE9A, LMBRD1, ARHGAP28, MTERF1, POLR2I, GRK5, BLOC1S4, LYST, NFU1,
ZNF395, HERC3, ZNF561, SEMG1, CEP85L, NNT, FDXACB1, VGLL4, STARD13, BAIAP2, CHURC1, ZNF362, HNF4A, SPC24, ZNF460, ARHGDIB, UBE2G1, ZNF227, AAMDC, KCTD20, FGFR1OP2, CENPK, CHCHD4, SPNS1, CBLB,
CD320, TRIAP1, FOXP1, B9D1, ZNF146, ART5, ZNF624, RTL8C, FAM177A1, CDC25B, RAD51B, TMC5, FBXW7, HOXA9, TMEM222, CROCC2, CEP63, ADIRF, ADSS1, SORT1, ARL8A, ZNF2, ZDHHC8, MRPL12, PDSS2,
COA5, CDC42EP2, ZFPM1, JAK2, COMMD3, CMC1, RGS12, HAUS7, PPP3R1, COPRS, SFI1, YAF2, UBE2B, MIX23, GID8, NDEL1, CDC26, LZIC, MED10, ZNF576, TGFB1I1, BOD1, ODAD2, BLOC1S5

Low expression (99):
- FBXW2 (F-box and WD repeat domain containing 2)
- ADCY10 (adenylate cyclase 10)
- NR1D2 (nuclear receptor subfamily 1 group D member 2)
- DNAH6 (dynein axonemal heavy chain 6)
- PIWIL2 (piwi like RNA-mediated gene silencing 2)
- KMT2B (lysine methyltransferase 2B)
- MEX3C (mex-3 RNA binding family member C)
- COL5A1 (collagen type V alpha 1 chain)
- CDKN3 (cyclin dependent kinase inhibitor 3)
- FGFBP1 (fibroblast growth factor binding protein 1)
- GNB5 (G protein subunit beta 5)
- NCOR1 (nuclear receptor corepressor 1)
- PFKFB2 (6-phosphofructo-2-kinase/fructose-2,6-biphosphatase 2)
- CD63 (CD63 molecule)
- ABCD4 (ATP binding cassette subfamily D member 4)
- PCTP (phosphatidylcholine transfer protein)
- WDR20 (WD repeat domain 20)
- TBC1D9 (TBC1 domain family member 9)
- OMA1 (OMA1 zinc metallopeptidase)
- SH3RF2 (SH3 domain containing ring finger 2)
- MYH1 (myosin heavy chain 1)
- SLC41A3 (solute carrier family 41 member 3)
- MARCHF7 (membrane associated ring-CH-type finger 7)
- ADCY9 (adenylate cyclase 9)
- EMC10 (ER membrane protein complex subunit 10)
- PTGS1 (prostaglandin-endoperoxide synthase 1)
- ZNF22 (zinc finger protein 22)
- PHLDB3 (pleckstrin homology like domain family B member 3)
- TIMM8A (translocase of inner mitochondrial membrane 8A)
- ABHD2 (abhydrolase domain containing 2, acylglycerol lipase)
- NR4A1 (nuclear receptor subfamily 4 group A member 1)
- IL13RA1 (interleukin 13 receptor subunit alpha 1)
- B2M (beta-2-microglobulin)
- VAV1 (vav guanine nucleotide exchange factor 1)
- NCKAP1L (NCK associated protein 1 like)
- SH2B2 (SH2B adaptor protein 2)
- ALDH1A1 (aldehyde dehydrogenase 1 family member A1)
- ECM1 (extracellular matrix protein 1)
- TXNDC11 (thioredoxin domain containing 11)
- APOB (apolipoprotein B)
- SLC2A13 (solute carrier family 2 member 13)
- EPHA1 (EPH receptor A1)
- TUBAL3 (tubulin alpha like 3)
- SLC19A2 (solute carrier family 19 member 2)
- MYH15 (myosin heavy chain 15)
- OSCP1 (organic solute carrier partner 1)
- LRFN4 (leucine rich repeat and fibronectin type III domain containing 4)
- MEST (mesoderm specific transcript)
- IFITM3 (interferon induced transmembrane protein 3)
- RWDD2B (RWD domain containing 2B)
- COL13A1 (collagen type XIII alpha 1 chain)
- FYRD1 (FYRN and FYRC domains INO80 complex interactor 1)
- SEMA3B (semaphorin 3B)
- NR2F2 (nuclear receptor subfamily 2 group F member 2)
- SYNE3 (spectrin repeat containing nuclear envelope family member 3)
- FOSL1 (FOS like 1, AP-1 transcription factor subunit)
- EEIG1 (estrogen-induced osteoclastogenesis regulator 1)
- SLC4A3 (solute carrier family 4 member 3)
- ABHD3 (abhydrolase domain containing 3, phospholipase)
- B4GALT2 (beta-1,4-galactosyltransferase 2)
- MCRIP2 (MAPK regulated corepressor interacting protein 2)
- SERPINB8 (serpin family B member 8)
- EPB41L4B (erythrocyte membrane protein band 4.1 like 4B)
- TRIM11 (tripartite motif containing 11)
- BAHCC1 (BAH domain and coiled-coil containing 1)
- RGN (regucalcin)
- NCOA4 (nuclear receptor coactivator 4)
- VCF1 (VCP nuclear cofactor family member 1)
- LPCAT3 (lysophosphatidylcholine acyltransferase 3)
- RNF220 (ring finger protein 220)
- WDFY1 (WD repeat and FYVE domain containing 1)
- PAFAH2 (platelet activating factor acetylhydrolase 2)
- SERAC1 (serine active site containing 1)
- F8 (coagulation factor VIII)
- MIER2 (MIER family member 2)
- TNFSF9 (TNF superfamily member 9)
- ITM2B (integral membrane protein 2B)
- ZSCAN29 (zinc finger and SCAN domain containing 29)
- PNKD (PNKD metallo-beta-lactamase domain containing)
- PLBD2 (phospholipase B domain containing 2)
- TNFRSF12A (TNF receptor superfamily member 12A)
- CCND3 (cyclin D3)
- OGFOD2 (2-oxoglutarate and iron dependent oxygenase domain containing 2)
- TMEM39A (transmembrane protein 39A)
- KHK (ketohexokinase)
- MAP1LC3B2 (microtubule associated protein 1 light chain 3 beta 2)
- STK16 (serine/threonine kinase 16)
- CTHRC1 (collagen triple helix repeat containing 1)
- FBXL17 (F-box and leucine rich repeat protein 17)
- TPP1 (tripeptidyl peptidase 1)
- LAPTM4A (lysosomal protein transmembrane 4 alpha)
- S100A16 (S100 calcium binding protein A16)
- FN1 (fibronectin 1)
- GVINP1 (GTPase, very large interferon inducible pseudogene 1)
- ERBB3 (erb-b2 receptor tyrosine kinase 3)
- HAS3 (hyaluronan synthase 3)
- BLTP2 (bridge-like lipid transfer protein family member 2)
- PARPBP (PARP1 binding protein)
- RCOR1 (REST corepressor 1)

Link: https://pubchem.ncbi.nlm.nih.gov/compound/5311120
